Organism: Homo sapiens
Source: Harmonizome dataset Carcinogenome Chemical Perturbation Carcinogenicity Signatures
Set type: small molecule perturbation
Association: gene-small molecule perturbation associations by differential expression of gene following small molecule perturbation
Measurement: gene expression by L1000 assay

Increased expression (1000):
WFS1, ALDOC, RAP1GAP, HMOX1, CEMIP2, PRAF2, GAA, TIMP2, FOXO4, ST3GAL5, DNAJB2, PLA2G15, SSBP2, BNIP3L, POLD4, DYRK3, LGMN, TMEM50A, NIT1, CDPF1, NUCB2, H2BC21, GABARAPL2, PTPN1, IGFBP3,
CADM1, COMP, RBKS, TXNRD1, AAMDC, GNAI1, INSIG1, VAT1, MCOLN1, H2AC6, MOSPD3, PDE6D, UBE2L6, PKIG, GNAI2, SERPINE1, SPAG4, GDI1, ATG2A, CDKN1C, SKIC2, IGF2R, TUBB4A, ABCA7, HMG20B,
IFI6, OCEL1, CALCOCO1, FYN, DNM1, APBB3, PPP2R5B, ABCB6, YIPF1, DNAJB1, USP20, TM7SF2, CLEC16A, STAT1, CASP9, P4HA2, WIPI1, FGFR4, TNFSF9, NXPH4, FIG4, TRIM62, SNAP29, CDK5, SRP14,
SLC25A44, JARID2, ATP1B1, CLBA1, VPS8, CSRNP2, NME7, NQO2, RMC1, MAP1LC3B, APBB1, GTF2B, CDK19, TBPL1, GLRX, SLC67A1, TMEM184B, S100A4, TTLL1, HCFC1R1, PIK3R3, HDAC5, TUBG2, DFFA, STXBP1,
ASAP3, MKNK1, PHC1, ROGDI, WASHC5, CEP131, VAV1, ARID5B, NFIL3, MMP24OS, MFGE8, SPSB3, CACNA2D2, SMYD3, WFDC1, HSPA1A, TKTL1, WHRN, ABCD1, IDUA, IZUMO4, ID2, RAB3A, NIPSNAP1, MAST3,
POLG2, ABCG1, GSDMB, TESK2, TUBB2B, WDTC1, FAM107A, FAT1, PLD3, SMPD1, ADGRL1, VIPAS39, GRN, MAPK3, ABHD6, ATF3, STUB1, CLDN9, PLPPR2, DHRS2, CYB5R3, CATSPER2, MARCHF2, RBBP5, RAB4B,
CYB5R5, PIEZO2, PAIP2B, ABCF3, SDF2, MAMLD1, KIF3B, EPHX1, ZNF586, SBDS, LCMT1, COG4, PHF20L1, KIAA0319L, DHX16, COG2, ADRA2C, RAB26, ACOT13, RING1, ABCD3, GET1, SH3BP5, GSTA1, H1-2,
STX1A, RTN3, MAPRE3, SMIM29, SYP, SALL2, KCTD17, STX5, CLDND1, CNPY4, KDM6B, IFT81, EXTL2, FDXR, ZFP36, HSPA1B, GMCL1, UNC13A, ISG15, CIB2, AGBL5, HSFX2, TMPRSS15, CDIPT, ITM2C,
TSHZ2, PIK3C3, OXSR1, INHA, ATG4B, RTF2, LDHC, ATOSB, RAB6B, STX7, PPT2, TLE6, CDKN2B, BEST1, SIK2, METRN, SERPINI1, CHMP5, OSBPL9, MUC13, GALT, DMPK, NOSIP, ARHGAP29, PLA2G6,
WDR19, DCUN1D2, SNTA1, ITFG1, WDR47, CYB5R1, GSTA3, HMGCL, DCTN1, APOA4, FARP2, GNG7, DAB2, CEP104, SIN3B, PRSS23, ALX3, ATP6V1D, CMTR1, DYRK1B, FAM117A, IFT20, RAB17, APLP1, WDR7,
DLGAP4, PEG10, TTBK2, SDC3, ROM1, MAPK8IP2, NDRG3, CSRP1, KIF5C, RRAGA, YIPF3, NPHP4, DOK7, IFT140, ALAS1, PPFIA3, SLC8A2, WDR26, MEF2D, CBFA2T3, SPSB1, PBXIP1, EFHC1, SNAP23, MAOB,
MEGF8, CRADD, RRAGC, COLQ, TSNAXIP1, ABCC10, SARAF, OTUB2, HPS5, CTBS, CCS, HECTD3, KIF3C, NR0B2, TRIM45, PFKFB3, ARHGEF18, RTN2, ZBTB22, RND1, TMEM45A, MFAP1, HIF1A, SERPINA5, TECPR2,
LOC102723713, AGER, SERTAD3, ANO10, SEMA4F, GOLGB1, PRAMEF12, MRNIP, NRCAM, RB1CC1, TUFT1, NEDD9, OCA2, MACO1, ZCWPW1, CD3E, ELAVL3, TMEM59, TOR1B, PCYOX1L, DMBT1, PIGT, NPTXR, YJU2B, DGAT1,
HEBP1, DNAJC12, UNC5B, FBXO2, NR4A3, MARCHF3, LZTR1, SAP25, OSTM1, TSC2, AFF3, ARSA, HABP4, MXI1, RECK, CUTA, MYLK, DKKL1, CDK5RAP3, DUSP10, PFKFB4, PCK2, TRIB1, TRIM36, PDZD7,
SDK2, ACOT8, MAF, UCN, COL21A1, CCDC57, FBXO42, JUND, ACAD10, GAL3ST4, MARCKSL1, NECTIN3, CTSF, PMP22, ATP7B, SLC25A20, SSBP3, TMEM132A, AHCYL1, PRCP, RNF103, RASGRP2, ARL3, EGFL7, PTTG1IP,
MAPK8IP1, KLK1, ARHGAP4, HUNK, THEMIS2, TM4SF20, CELSR2, PIP5K1C, AKR7A3, GALNS, ULK1, CTSA, TEX2, RAB31, ENAH, WDR44, ZER1, SLC35E2B, ERI3, ELOB, VPS11, SENP2, MAP7, KCTD13, SLC35A3,
CRX, TRIM37, TUT1, PCSK1N, EDIL3, CHMP1B, MYLIP, HSD3B2, PPP4C, NFKBIL1, FNDC4, SPG11, PIK3C2B, NFS1, PHKG2, PGPEP1, STIMATE, OSBPL2, KANK3, LPCAT3, RASAL1, BSCL2, VNN1, BTNL8, DZANK1,
ATP2B1, MPC2, GBX1, ACBD4, CHKA, DNAJC4, MAGEB2, ELOVL5, ACSBG2, NOCT, AKR7A2, CHIC2, RRAS, RAB3B, SETD3, EFNA3, INTS11, CDK11A, PECR, BBS9, SFXN3, NRDC, WNT4, RGS16, MLPH,
IL11, ASMTL, CCR3, MBOAT7, SIPA1, MMAB, ATOX1, LIN37, TMEM164, GDPD5, GNAZ, ACKR3, HIPK1, CLTCL1, LIG4, ABCA2, C2CD3, AMN, CANT1, DNAH3, HSD17B8, KLHDC10, EHD2, HAL, RRAGD,
UVRAG, MPPED1, FNDC11, ZKSCAN5, MTCH1, ATP6V0A1, TRAFD1, PAFAH2, VASH1, SRGAP2, MAPRE2, PCMT1, MSI1, H2BC5, NXF3, OS9, PPARD, MKLN1, DMAP1, DUSP14, PACS2, PRAME, PNPLA2, TCEA2, PI4KA,
APH1B, DHRS1, BBS1, EVI5, SLC28A1, NSF, SLC9A1, BIRC7, HPCAL1, SCGN, RET, PSEN2, KIF3A, HERC1, SYNDIG1, CTIF, KLK14, ZKSCAN1, VPS39, PFKFB2, ADAMTS5, DHX40, VNN2, ABHD8, TMEM59L,
PZP, SLC23A1, BCAM, GPC1, IRF7, GPSM3, NPC1, RUBCN, CUL7, ICAM4, WHR1, TAF11, PLXNB3, CYP17A1, HINFP, IFT54, DXO, SLC17A5, PSME1, STX2, SLC9A5, SLC22A17, FAM8A1, METTL22, FBLN2,
SLC38A12, P3H1, ENO2, PHF21A, REPS2, SMPD3, NPC1L1, CYTH4, ZMAT5, TRAK2, GPR137B, RGN, HIVEP3, CEMIP, SEPHS2, VPS16, BBLN, ZNF224, STX12, VAMP1, ATP6V0B, DNAL4, TTLL3, FKBP1B, ABCC1,
WNT11, ATG101, MAPKAPK2, TXNL4B, PINK1, PPP6R2, ANXA9, GAGE8, FCHO1, TOM1L2, AMHR2, EGLN3, PTP4A3, L1CAM, SNX27, LEPROTL1, ARHGAP33, TBC1D17, GNA12, APLNR, CERK, TNRC6B, KLC3, MAPK8IP3, HEATR6,
SEMA3G, KPTN, CLDN6, LMCD1, TPSD1, RUNX1, NISCH, ABCB9, CNNM2, IFT27, TTLL7, AKAP4, EML3, GPATCH2L, MAGEA8, DLX2, CD101, KRT3, MCOLN3, TAOK2, IGF1R, ZSWIM8, AGO1, GCC2, PTPRS,
EPHB6, CST8, SHARPIN, CSPP1, MTOR, RNF5, TCTN1, CBX7, NFKBIE, SPANXB1, GLO1, SEC22B, STAT2, PRKCI, IFT70A, PDK2, SUSD4, SEMA3B, IL1RAPL1, CCN3, BCAS4, TMCO6, IL11RA, PRSS21, DMWD,
NCDN, ARVCF, DDTL, HBP1, ZC3H12A, NECAB3, DYNLT3, MAN2B1, TRIM23, ROBO3, FGG, SPTBN5, RAB8B, ZNF277, TMUB2, ADRA2B, SORT1, ABCA1, CD55, GADD45B, ZKSCAN3, G6PC2, YPEL5, COL1A1, NECTIN2,
ATP6V1E1, LMAN1L, CLUL1, CIRBP, FAXDC2, POLI, RETREG1, NDOR1, CSDC2, FAM90A1, ATP4A, GALNT8, SGSM3, AGPAT1, CRYZL1, TBC1D10C, SHC2, ING4, CST2, MGST3, RER1, TRPV6, CRBN, NAGK, LRPAP1,
COMMD9, NDRG4, BOLA2B, TOP6BL, BRINP1, PLGLB2, CHGA, TANC2, FAM50A, OSBP, WIPI2, TGM5, DENND5A, PSMA5, ITGA1, AKAP3, PSENEN, SPINK2, DCTN2, CYFIP2, PDGFRB, YTHDF1, PARD6B, UBN1, GHR,
TSPAN13, SIGIRR, SLC1A1, PANK2, CEP250, HBE1, N4BP3, TCFL5, H2AC7, SPINK4, ETV5, KCNMB4, CHMP2A, MXD4, SEZ6L2, FNBP1L, SLC26A1, GJB1, KIF17, VKORC1, DDX24, MYH9, GCDH, ALDOB, DSTYK,
ZNF260, COL5A1, ZC2HC1C, TMEM74B, LIN7B, ADAP2, DYNC2I1, SCARB1, SNAPC2, CLIP3, BCL9, TUSC2, SLC7A9, UBE4A, DHCR24, TRAPPC6A, NFATC4, CTF1, DZIP3, SYT13, ANKZF1, CFAP69, MMP19, SCGB1D1, PWWP3A,
MICU1, PPP2R5A, MRTFA, PRSS2, DNTT, TPPP3, CRIP2, FXYD7, CREB5, NXF2B, CALU, CFAP44, PM20D1, UNC45A, SEMA6C, CCDC92, ICAM5, GPR162, SPATA7, MKS1, SSTR3, EDNRB, ACTR5, SLC26A6, ACTL7B,
CYP21A2, HPCAL4, CHST12, SH3GLB2, KIAA0319, SATB1, RAX, KIAA0040, ACSBG1, OR10H1, LSR, VPS41, SYN1, AQP5, SNAI1, UAP1L1, CLCN7, RAB11FIP1, ALDH6A1, RTL8C, SCPEP1, FKBPL, STBD1, ABCG4, PRKAA2,
UBR4, ARAP1, PHF1, PIGV, TDRKH, POLR2J3, CEPT1, ARPIN-AP3S2, POFUT2, PPME1, TTLL10, ZSCAN32, ARL4C, SEC14L5, PACC1, EPPK1, HIF3A, RASL11B, GCC1, GDF11, CYP4F2, GM2A, SNIP1, VPS13B, PALM,
GPATCH3, APOB, SYTL2, CCNL2, ZFAND3, BICRA, INTS3, DAAM2, RGS10, SLC16A6, CNRIP1, DGCR2, ZNF671, IQCC, ACVR2B, LRCH4, NUMA1, BCORL1, MFAP2, STUM, COXFA4L2, OLFM4, SSX5, PLAAT3, RUSF1,
CSF2, CST4, UBXN1, PCDHA9, KCNAB3, CCL20, WWC1, GLI1, KIAA0513, SMUG1, LYRM9, MAN1A1, CA8, COX7A2L, ATP1B2, MSH5, FOSL2, KCNN2, SLC2A11, ALKBH1, PTMS, CDK5R2, ZBP1, RGPD1, PROP1,
GBA3, H2AC19, CORT, TRIT1, RFPL3, ARL8B, INS, AKAP12, PRR14, PLEKHO2, ABLIM3, BBS4, PIN4, SNTG2, NELFE, DNAJC6, TPPP, CCDC28A, TMEM127, SNN, ASCL3, PGAP6, ZSCAN2, CD3D, PRDM12,
FAM162A, PEPD, CYP11B2, CPSF4, FGL1, COPG1, CCR9, ANAPC2, CETN1, NGB, DGKD, GAPDHS, PIM2, SMPDL3A, CENPT, NACAD, SSPN, STK38L, KCNA5, NAT8, TBC1D19, KLHL27, APOA1, COX6A1, MYL10,
TFDP2, TZMP1, CUEDC1, B3GAT3, PKD1, HCN2, ZNF696, AQP2, WDR25, PCBP3, CEND1, ZC4H2, MALT1, GSTM4, DNAI4, SBF1, CHRNA9, WBP1L, ATG2B, DAZL, INPP5K, PLXND1, PIGN, HPGDS, CCDC71,
FGF9, NAA11, CALCOCO2, CHSY1, CILK1, GPR37L1, KYAT1, KIAA0930, PSG7, RGS11, SZT2, ARMC9, IL9R, PAGE1, PAX8, CNN3, BIN3, OTOR, MAP6D1, HSPBAP1, KCNJ3, EPB41L1, GOLGA7, KDM5B, KIFC3

Decreased expression (1000):
CCNA2, SLC35F2, DCK, KRT14, KIF4A, CDC20, KIF20A, UBE2C, CCNB2, PCBD1, CDK1, ADI1, PLK1, KIF11, KIF14, ASPM, TTK, TOP2A, HMGB2, MYC, POLE2, MAD2L1, FOXM1, SUV39H1, KEAP1,
PCNA, BIRC5, ATF5, NUP85, AURKA, AURKB, CDC25B, CCNB1, CEP55, DCTD, HMMR, DEPDC1, NCAPH, TRIP13, MYBL2, PSMB8, MAPK13, RACGAP1, DERA, SPC25, DLGAP5, CHEK1, LBR, C1QBP, PRC1,
FBXO5, HJURP, PBK, MCM3, ISOC1, SPAG7, SHCBP1, TUBB6, CDCA3, PLP2, CRTAP, CKS1B, LMNB1, ZWINT, CENPA, PGM1, FANCI, KIF15, NDC80, DBF4, TACC3, MELK, KIF23, HSPD1, HSPA8,
DEK, NUSAP1, MICALL1, TPX2, DNAJC9, MKI67, TK1, PIMREG, TMPO, ERCC6L, FXN, ECT2, TCERG1, CDCA8, CDK4, MAK16, CENPN, NEIL3, GINS2, MCM10, STAP2, POLA2, BLCAP, NEK2, MCM5,
NAT10, KIF18A, MCM9, RPN1, MRPL3, RFC3, GINS3, RAD51AP1, CDCA4, GINS1, KIF18B, PCLAF, STMN1, TSEN2, ABCE1, BORA, VRK1, PARP2, RRM2, GAR1, IGFBP7, EXOSC8, SYNE2, CLN6, MRPL12,
MRPS2, DKC1, GTSE1, HNRNPM, NUP54, TIPIN, SQOR, ANP32B, YEATS4, FASN, IRAK1, DTL, WDR43, PUS1, BRCA1, HMGB1, SMC4, CEBPD, CHEK2, MSRA, CDC6, ACOD1, DNAJC5, MCM7, SORBS3,
MCM6, TM9SF3, TP53, ENOPH1, IMP4, CASP3, SYPL1, FIRRM, HNRNPAB, SMAGP, PLK4, PFAS, CENPM, FPGS, ERAP2, CDKN3, ASF1B, ANXA2, FEN1, NCAPG2, FABP5, HEATR1, FOSL1, CDC45, SPRY2,
INPP1, PUF60, PPRC1, RAN, KIFC1, CDT1, HNRNPA2B1, CENPU, ARHGEF5, PMF1-BGLAP, ASCC3, CKAP2, MRTO4, NOP16, FGFBP1, SNRPA, TFDP1, MZT2B, SREK1, BAZ1A, ZWILCH, NSMAF, CKS2, HSPE1, SNRPA1,
MRPS7, TROAP, LRIG1, PRPF38B, PSMG1, NPM3, MRPS16, UFC1, ANP32E, GLOD4, SNRPE, NMI, POMK, PALB2, H2AZ1, TMEM109, HNRNPF, SPAG5, SLC5A6, DTYMK, DCPS, WDR74, RPIA, XPO1, GRWD1,
TMEM243, MRPL58, NIP7, CAPN2, USP1, TLCD3A, VBP1, PARPBP, HMGA2, H2AX, FERMT1, RXYLT1, SKA1, PPP1R8, IARS1, OIP5, NUP62, GTPBP6, MORC3, PUM3, HMGN2, JADE2, RAB33B, RBMX, NCAPG,
TRMT5, ANXA1, DPH2, DAZAP1, SNRPG, SLC39A1, LSM6, CENPE, BMAL2, WDR82, DONSON, SRSF3, TCOF1, SYNCRIP, ELOVL6, EFHD2, SPDL1, SOAT2, NDUFB2, POLD1, EXO1, POLR3E, SRSF2, HOXA5, AIMP2,
AXIN1, TIMM13, NETO2, ORC6, SNUPN, ANXA7, DNAJC2, ADH5, TIMM9, RAB25, REV1, ARHGAP11A, MRPL9, MCRS1, HNRNPA3, PTGES3, ZBTB35, ARHGDIB, WDR12, ICAM3, MGST2, NOL8, CBR3, NFKB1, SUCLG2,
STAG2, POLK, NUDT15, DDX39A, CNOT9, LSM5, DDX54, ANAPC1, NFKBIA, PSMC6, MIS18A, RFC5, RCN1, RFC2, MRPL23, NSD2, MTHFD1, CCT8, LRRC41, CRYBG1, YKT6, RCC1, RRM1, CCDC59, CTDNEP1,
LPGAT1, SRMS, KRT5, DARS1, MRPL15, PSMD14, NCAPD2, CD320, PLOD3, SLC25A2, TDP1, PPP3CC, EPCAM, SNRPF, SNX5, PTMA, CSE1L, HDGFL3, AKAP8, DHFR, NOL11, ATAD2, GEMIN4, RFX7, CHAF1B,
DNM1L, DNMT1, TMED1, BID, PTPN9, SH3YL1, CD81, GNL3, CDC42SE1, CENPI, NME4, CCT4, NDC1, POGK, PHF2, AIMP1, HOXA7, BUB1, NUDT1, PTPN20, RAD23B, NOLC1, GART, BRIX1, PPP4R1,
PRPS2, TXNDC5, PMS1, PDSS1, PRKX, SCRN1, CENPF, UCHL5, MSN, CTSL, DDX28, MACROH2A2, REEP5, HSPB1, SFRP1, PAICS, SET, CYREN, CDC25C, METTL8, SRPRB, MCMBP, CTPS2, FIS1, DNA2,
TRIM22, SPRR1A, POLE3, WSB2, MCM4, PSMA3, ECPAS, TMX1, HOXA10-HOXA9, TWF1, PRMT5, SPRR3, PRMT1, INTS14, CBFB, GMPPB, MTIF2, ACOT2, MTHFD2, APOBEC3A_B, XPNPEP1, MZT2A, SMYD2, STAT6, EIF4E,
PTTG1, HEATR3, ANAPC10, NOC3L, ST14, ABT1, SRSF7, IVL, MMADHC, NUP205, IFRD2, HAUS7, IL1A, PARP4, LYPLA1, DUT, PHF11, MTPAP, SMPD4, NUCKS1, ARL6IP1, SMC5, ELP5, RIOX1, ACOT9,
HMGCS1, GJB5, PSMB6, VRK2, RRS1, TMEM185B, METTL4, IRX4, DDX56, NNT, TFCP2L1, MMP14, EOGT, SPRR1B, MRPL24, COQ2, EIF4H, KANK1, SENP6, BCLAF1, HOXA10, PA2G4, TIMCC, ELAC2, AK6,
VDAC1, TMSB4X, RFWD3, CHAF1A, HNRNPH3, KPNA2, NDUFAF4, GGH, NUP37, WDHD1, DSN1, PPIH, RBM3, ANKRD10, GPSM2, PGAM4, AKT1, ALG5, CENPC, HPS6, RIOX2, SLC2A4RG, PPP1R14B, CDK2AP1, PMPCA,
RABEPK, PSRC1, RBL1, IGFBP6, TMEM33, CDK7, NUBP2, ZFP30, S100A2, SF3B3, NUP107, CCT6A, SRSF4, C2CD5, NME2, GSTO1, LSM3, AHSA1, OXCT1, BANF1, CAPZA1, SMYD5, KRT13, EIF5, CCDC86,
IPO7, ZMYND11, UBXN8, PRPF8, FBL, XPO7, TATDN2, FLOT2, PSMG2, POLR1G, DCAF17, PSMD5, SPTLC1, ITGAE, CDK6, MPDU1, TNKS2, TSKU, YARS2, UTP20, NME1, UPP1, GUF1, GEMIN2, MANEA,
ELOVL1, MRPL11, HAUS4, MPZL2, ECHDC1, SEH1L, TIMM23, RANGRF, UGGT1, SLC35D2, AUNIP, SP3, PSMC3, ERH, CDC123, CNDP2, FKBP11, HNRNPD, TRIP12, RPL39L, CCT3, YAF2, UXT, TEAD4, ZNF207,
LOC128966597, HMGN1, SRP9, GABPA, STIL, NAA15, TOP2B, PDCL3, TUBGCP4, KRT6A, CNBP, MTREX, CASP8AP2, COX10, TFB2M, ZNF282, RBM47, GFUS, CCT2, APPL1, NLE1, MYO5C, DDX18, CAPN15, ADGRA3,
FHL2, FBXO7, IFNGR2, U2SURP, LOC102724594, CASP6, EIF4A1, UMPS, HACD3, PDS5A, RMI1, KAT5, METTL1, TMSB15C, POLR1A, USP21, NOP14, SMNDC1, C1GALT1C1, TSPAN4, CAND1, HNRNPK, KARS1, PDIA6, REEP4,
MAP3K6, PCF11, SPARCL1, ATIC, CDC25A, TXNDC9, F8A2, CTSG, ANP32A, ERLIN1, SPCS3, TUBA1B, TRIM28, CTCF, PLSCR1, MRPS35, GALNT11, HSP90AB1, LANCL2, PUS7L, POLA1, RAD51, IDE, FAM216A, XPOT,
DSG3, UBE2E1, MARCHF7, CDR2, IFITM3, WEE1, PES1, MYO19, PTPN3, SSBP1, MBNL1, NOP2, ESRP1, XPO4, SPINK5, ARPC5L, BARD1, SRP72, PRR11, GALE, CAB39, ERO1A, ANXA3, RYR1, MTX2,
NUP42, ECH1, SMN2, SLC25A5, CTAGE8, EVI2B, CCT7, DPP3, TMEM248, CCNC, AGPAT5, TRIP6, HSP90AA1, EBNA1BP2, TSR1, RIOK2, LSM7, USP14, MST1R, RBM39, TPBG, OVOL2, IBTK, MCUB, CBX3,
GTF3C3, NEMP1, POLR3D, CTPS1, DNTTIP2, LAD1, ZNF274, HMGB3, UNG, TOR3A, SEPHS1, CLUH, CSTF3, PDIA5, UBE2S, MGMT, UCK2, CBLL1, APH1A, NIT2, ZNF107, ASPSCR1, CPSF6, STEAP3, RAB35,
PFN1, NEK3, PPIF, MT2A, BNC1, PTBP1, SUPT16H, NXT1, EZH2, MAGOHB, SMARCA4, TPD52L2, MYBBP1A, DCTPP1, MRPL39, SSB, ALDH18A1, DNAAF5, CYCS, PROSER1, MRPL18, HSPH1, RRN3, MRPL19, POLR2D,
TRA2B, ADORA2B, RPP25, CKAP5, SUMF2, PSMD7, DEAF1, TMEM267, SLC3A2, SAP30, GYG1, CMPK1, TBC1D1, GPN1, DCLRE1A, CCND2, ALDH1A3, MEPCE, RBM10, SPRR2B, SELENOT, FNBP4, SLC35B1, SIAH2, ADGRE5,
MAPKAP1, SETMAR, BUB3, TAF15, HNRNPDL, MATR3, RBX1, SLC25A40, MAPK1IP1L, THG1L, POLE, MBIP, ARMC6, MLLT11, LRFN4, THUMPD2, PYDC1, BUB1B-PAK6, CSTF2, CRCT1, AFG3L2, PUS7, IL4R, TYMS, WTAP,
HMBS, TMPRSS11E, GSTT1, HINT1, SNRPD2, MRPL17, GALNT12, IPO5, TLK1, CLOCK, PSMA4, PRPF40A, MDFI, SERPINH1, PON2, CNTRL, BYSL, LSM2, PYGL, TTC27, INPP5E, GRPEL1, MAPKAPK5, NUP155, PMEPA1,
NCAPD3, GOSR1, PDF, CCNF, TUBGCP3, STX17, REPIN1, RPS9, RASSF1, KLHL2, IMPDH2, E2F8, HELLS, PROCR, URGCP, TFAM, SLC7A1, C2CD2, ZCCHC10, ENTR1, FAM111A, PPIP5K2, LARP7, MRPL4, HNRNPR,
PDGFA, TACC2, SDHB, ARPC3, TUBB4B, PLSCR3, FASTKD2, ESRP2, RRP7A, FASTKD3, LY6D, RHCG, NHP2, SRPK1, SLC1A5, S100A10, TRMT11, KLK10, RBMS1, NPM1, PLEKHJ1, SLC43A3, SNRPB, PTPRZ1, INAVA,
YWHAH, CLPX, TP53I3, SYNM, PMCH, DIMT1, ANXA8L1, NIPSNAP2, RPAP3, ZBED1, PRPF19, HMGN4, REXO4, ZC3H4, GADD45GIP1, TAF1D, GSAP, MAT2A, PAGR1, TUBA1C, PRRG4, BCS1L, YRDC, CNIH4, CCL13,
NDUFC1, ARHGDIA, HACD2, SMARCC1, HLF, NFKBIB, RNPS1, MIS12, EIF6, GDI2, ARTN, MED28, IL1R2, GGNBP2, CCDC15, UBR7, GTF2IRD1, ANKRD17, MED4, POLDIP2, KLF2, GTPBP4, SUMO4, B4GAT1, TIMM44,
PPP1CB, SRRD, MAPKAPK3, RCC1L, CLIP1, TJP2, YJU2, RBBP8, PSTPIP2, SAE1, SH2D4A, SETD1B, HOXB7, MDFIC, KIF20B, SINHCAF, GPHN, NT5E, PSMB10, NAE1, SAV1, ZNF443, CUTC, FANCG, RPL35,
CBX5, RPL36AL, ENOSF1, LYRM2, PKP3, ZNF22, HPRT1, TSPO, PGRMC1, CEBPZ, MPO, DHX38, LUC7L2, CD99, CDK5R1, NELFB, RPL34, SPPL2A, NOP56, EWSR1, FAM169A, PAXIP1, NCS1, MTDH, GPR87,
ST20-MTHFS, TMED3, CASC3, TGFBRAP1, IFITM2, BAG3, SRSF10, RBM14-RBM4, SLBP, RIPOR1, ING3, EFS, EMG1, FANCC, HSD17B12, ARFGAP2, RAD54B, ZNF43, SERPINB13, MRPS18B, DZIP1, PNN, GCFC2, RPP30, CHD9

Gene set: CRCGN016_MCF10A.TP53.M_24H:C22
vorinostat 10.0 um perturbation at 24 h in MCF10A.TP53.M (Carcinogenome)
